# CPC006 SKLU1 6H-trichostatin a-10.0

Organism: Homo sapiens
Source: Enrichr library LINCS L1000 Chem Pert
Set type: genes differentially expressed after treatment with a drug or compound
Resource: https://clue.io/

Up-regulated or higher (118):
AAK1, ABCC3, ABI2, ACADL, ACOX1, AFF1, AKAP17A, AKAP9, AKR1C3, ALDH9A1, ALDOA, ANKRA2, ANXA11, AP3S2, APIP, APOE, ARHGAP33, ARHGDIA, ARID4B, ASB4, ASMTL, ATP6V0E1, BABAM2, BHMT2, BNC2,
BNIP3, BTD, C14orf93, CASKIN2, CCDC144A, CCL18, CCNA1, CD164, CD1B, CD8B, CLEC16A, CLEC1B, COL18A1, COL1A1, COPZ2, CORO1B, CSF2RA, CTNNA1, CUL4A, CUL4B, CXXC1, DAP, DDX3Y, DDX42, DNAH3,
DNTTIP2, DSG2, EIF5A, ELAVL4, EMC6, ESRRA, FAM182B, FAM184A, FASTKD5, FRMPD1, FZD1, GADD45A, GNAS, GOLGA1, HADHA, HBB, HERC6, IL13RA1, IL16, IL27RA, ITGBL1, KAT2B, KCNQ1, KIF5C, KLHL20,
L1CAM, LEPR, LFNG, LGR5, MLLT11, MSX1, NPTN, NR0B1, NR0B2, NRF1, NSG2, NUBP2, NUDCD3, PIN1P1, PLS1, PLXDC1, PLXNA1, PRG4, PROS1, PSMA7, PSMD9, RETREG2, REX1BD, RNF24, RNH1,
SFI1, SFN, SLCO5A1, SORBS1, SPIDR, SRCAP, STK10, STX1A, TAF9B, TCP10L3, TEDC2, THAP12, TRIM2, WSB1, XK, XPNPEP3, XRCC4, YRDC

Down-regulated or lower (79):
- ACSL5 (acyl-CoA synthetase long chain family member 5)
- AHR (aryl hydrocarbon receptor)
- AIMP2 (aminoacyl tRNA synthetase complex interacting multifunctional protein 2)
- ALDH6A1 (aldehyde dehydrogenase 6 family member A1)
- ALMS1 (ALMS1 centrosome and basal body associated protein)
- ALX3 (ALX homeobox 3)
- APC2 (APC regulator of Wnt signaling pathway 2)
- ARHGAP25 (Rho GTPase activating protein 25)
- ARHGEF17 (Rho guanine nucleotide exchange factor 17)
- AURKA (aurora kinase A)
- BCR (BCR activator of RhoGEF and GTPase)
- BIN1 (bridging integrator 1)
- CALY (calcyon neuron specific vesicular protein)
- CAPN1 (calpain 1)
- CASP3 (caspase 3)
- CASP6 (caspase 6)
- CCDC88A (coiled-coil and HOOK domain protein 88A)
- CD28 (CD28 molecule)
- CD84 (CD84 molecule)
- CHMP1B (charged multivesicular body protein 1B)
- CHRNB1 (cholinergic receptor nicotinic beta 1 subunit)
- CISD1 (CDGSH iron sulfur domain 1)
- CLDN7 (claudin 7)
- CLEC4M (C-type lectin domain family 4 member M)
- COA1 (cytochrome c oxidase assembly factor 1)
- DDX3X (DEAD-box helicase 3 X-linked)
- DHX38 (DEAH-box helicase 38)
- DOCK6 (dedicator of cytokinesis 6)
- DST (dystonin)
- DUSP4 (dual specificity phosphatase 4)
- EMC7 (ER membrane protein complex subunit 7)
- FAM222B (family with sequence similarity 222 member B)
- FEV (FEV transcription factor, ETS family member)
- FGA (fibrinogen alpha chain)
- FTSJ1 (FtsJ RNA 2'-O-methyltransferase 1)
- GET1 (guided entry of tail-anchored proteins factor 1)
- GHITM (growth hormone inducible transmembrane protein)
- GINS1 (GINS complex subunit 1)
- GNB1 (G protein subunit beta 1)
- GNG11 (G protein subunit gamma 11)
- GP2 (glycoprotein 2)
- GTF2H5 (general transcription factor IIH subunit 5)
- GUF1 (GTP binding elongation factor GUF1)
- H3C8 (H3 clustered histone 8)
- HFE (homeostatic iron regulator)
- HLA-DMA (major histocompatibility complex, class II, DM alpha)
- HLA-DRA (major histocompatibility complex, class II, DR alpha)
- HLA-DRB4 (major histocompatibility complex, class II, DR beta 4)
- IGF2BP2 (insulin like growth factor 2 mRNA binding protein 2)
- ITGA2B (integrin subunit alpha 2b)
- JMJD6 (jumonji domain containing 6, arginine demethylase and lysine hydroxylase)
- KHDC4 (KH domain containing 4, pre-mRNA splicing factor)
- LAMB4 (laminin subunit beta 4)
- LMX1B (LIM homeobox transcription factor 1 beta)
- LYRM1 (LYR motif containing 1)
- OGT (O-linked N-acetylglucosamine (GlcNAc) transferase)
- OXA1L (OXA1L mitochondrial inner membrane insertase)
- OXCT1 (3-oxoacid CoA-transferase 1)
- PCLAF (PCNA clamp associated factor)
- PCM1 (pericentriolar material 1)
- PHKB (phosphorylase kinase regulatory subunit beta)
- PHKG2 (phosphorylase kinase catalytic subunit gamma 2)
- PPP1R13L (protein phosphatase 1 regulatory subunit 13 like)
- PTPN1 (protein tyrosine phosphatase non-receptor type 1)
- RFX5 (regulatory factor X5)
- RMC1 (regulator of MON1-CCZ1)
- RUVBL1 (RuvB like AAA ATPase 1)
- SCARB1 (scavenger receptor class B member 1)
- SH3BP5 (SH3 domain binding protein 5)
- SKIC2 (SKI2 subunit of superkiller complex)
- SNHG20 (small nucleolar RNA host gene 20)
- TBC1D31 (TBC1 domain family member 31)
- UBE3C (ubiquitin protein ligase E3C)
- ZNF79 (zinc finger protein 79)
- ZNHIT6 (zinc finger HIT-type containing 6)
- ZSCAN18 (zinc finger and SCAN domain containing 18)
- ZSCAN2 (zinc finger and SCAN domain containing 2)
- ZWILCH (zwilch kinetochore protein)
- ZXDC (ZXD family zinc finger C)
